SA-1456576
Homo sapiens, Enrichr library LINCS L1000 Chem Pert Consensus Sigs

Set type: genes differentially expressed after treatment with a drug or compound
Resource: https://maayanlab.cloud/sigcom-lincs/#/Download

Up-regulated or higher (245):
HOPX, PLXNB2, TGM2, UPK1B, TUBA1A, RASGRP3, ANOS1, TNC, LIMCH1, ADGRL2, STX1A, PDIA6, LMO3, BST2, TCF4, USP9Y, MICALL2, MAPK10, NPR3, LAMA5, HNRNPA1, FCGR3B, THBD, ZNF512B, NEBL,
PTPRZ1, CLIC4, FBN2, RUFY3, RGCC, SEC24C, HEBP2, FLRT3, HDLBP, EHBP1, ALCAM, LDOC1, ENPEP, PLEKHS1, DAAM1, SPATS2L, AEBP1, PLPP3, ICAM1, NRCAM, PPOX, SSBP2, DPAGT1, ITPR1, TUBB2A,
RFTN1, LRIG1, AGTR1, COL4A6, GUCY1A1, ATP10D, MICALL1, REC8, PAN2, RPL10, IGFBP5, CD36, GAREM1, MSMB, EFNB2, COL4A5, FGF13, KHDRBS3, NUP85, ZNF589, NR2F2, HNRNPAB, ZNF692, COL7A1, ISLR,
CST6, DYNC2H1, RSRP1, TMEM45A, KRT23, ADARB1, TMT1A, GJA1, UGT2B28, MREG, RIMBP2, GATA3, SETBP1, KANK2, PEBP1, SOX11, MFAP5, GNAI1, MLH1, CDH1, WEE1, PTPN13, ACADVL, NTM, SOBP,
OBSL1, SELENOP, PLA2G15, OSBPL10, FXYD6, IRAK1, PCDH9, C7, EDEM3, PIM1, FBXL7, MCOLN1, COL5A3, ASPN, MAF, MAP9, SLC25A6, MAST4, TGFB3, BASP1, ANGPT1, PNISR, PDZD2, SORBS1, DDX17,
TLR4, SCD, PNN, HEBP1, ALDH3B2, GNAS, ZMYND8, MRC2, TLE4, AHNAK2, TMEM131L, RPS4Y1, TCEA2, BCAT2, CELSR1, ITGB4, PCLAF, SNX7, FADS2, FRY, ZSCAN18, CA9, PLAGL1, OSBPL1A, MSMO1,
HPGD, CPA3, EFHC1, CYB5A, TMEM97, PBX3, NCOA2, PCDH17, UBE2G1, RRM2, SERPING1, UBE2C, MEIS1, TBX3, EPN2, THBS3, ZNF652, CALR, ELOVL5, MUC16, SPOCK1, CENPU, AKAP9, MARCKS, BTBD3,
WFS1, CLUH, PTN, XPC, ANPEP, LAMB2, ANGPTL4, EIF1AY, CREB3L2, WASL, EPHA3, ARHGEF40, EGLN3, TENM3, ADAMTS1, DDX3Y, GPC3, MAP7, SLC29A1, SREBF1, DIO2, TACSTD2, ZSWIM8, IGFBP4, ALDH3A2,
PPFIBP1, PPIB, RET, STK26, BEX1, CHN1, GAL, RBPMS, PSCA, DACT1, WDR7, TRPS1, NRN1, LMNA, FN1, ADAM28, PEG10, AUTS2, DSC2, TMEM47, S100A8, TSPYL5, ABLIM1, PBX1, IDS,
HSPA1A, TENM4, MBOAT2, TIMP3, SLIT3, FASN, KRT7, KDM5D, MRPS16, ROBO1, CADM1, MMP11, DLK1, DNMT1, SRSF5, SLC6A15, PALMD, ADCY2, PPL, SH3BGRL

Down-regulated or lower (246):
UFM1, KIT, DUSP6, BPIFA1, USP1, NANS, ADO, CLCA4, HLA-F, TCN1, MT1X, SALL1, PPP1R1A, LMO2, CEACAM7, ISCA1, XK, COXFA4, STAT3, MAP1LC3B, CNIH4, KCTD5, LTB, CAV1, RAB29,
F2RL1, AGT, CHI3L1, DMBT1, LRIF1, CREB3L1, TKTL1, FAM171A1, TGFB1, CCNB1, KRT20, HMG20B, PRPF4, EIF1AX, GAD1, CHMP4A, IFITM2, RHOBTB3, RBBP8, CYP1B1, RYR1, CORO1C, LST1, PDZK1IP1, CCL5,
MYO5C, CLCA1, GALNT12, S100A6, LYPLA1, CLDND1, TMSB15A, ERP44, IER3, GCNT3, RAP2B, PPP1R16B, FTH1, SOAT1, METTL1, PPP2R3A, PUDP, TMEM123, MUC4, TIGAR, TUBA4A, EPHB3, G0S2, SLC12A2, GPRC5A,
SMC1A, NMT2, MMP7, CKS2, PHLDA1, TIMP1, EIF5A, SLC26A3, MN1, RNF11, KDM6A, ANXA3, LGALS1, LEFTY1, CPOX, MMP12, GNPTAB, SNAPC1, EVI2A, SMAGP, CYP27B1, ATP6V0B, E2F2, MAGEB2, GLIPR1,
TMEM14B, WFDC2, CEACAM6, KRT15, MT1E, TPM4, NR4A1, IFITM1, S100A13, ACVR1B, EMP3, IFITM3, EGR2, MT1M, LSM5, NTS, CASP1, TMC5, CD40, MS4A12, CTSS, SLC39A8, TSPAN31, RAB9A, RRAS2,
CDC25B, GPRC5B, MT1H, ATF1, DUOX2, SLC12A8, TNFRSF4, HLA-C, KLRB1, PDE4A, BID, STX6, OLFM4, ATP10B, NXT2, IL32, JCHAIN, DYRK4, HLA-B, PLPPR1, NR4A2, GTPBP8, PENK, CAPN2, SFRP4,
MICB, NOX1, TEX10, ATP6V1G1, TXNDC9, CTH, DLD, GABRP, FOLR1, IFI30, SQOR, DNTT, KYNU, MT1G, CRYM, TF, SERPINA1, TDRD7, MYOT, S100A10, RAB5C, HOXD1, CEMIP, LY96, CD3D,
TNFSF10, PADI2, PROM1, SERPINB1, TSNAX, LAPTM4B, MT1HL1, LCN2, VTCN1, TFPI, SPTLC1, ITK, HBEGF, NKG7, RBM3, MGAT2, S100P, HSD11B2, TMEM38B, FABP1, MT2A, CD93, SLC7A5, AOC1, MDK,
MT1F, UBE2S, CYBA, MAPK1IP1L, CCL20, SRGN, CYCS, DKK1, EEF1AKMT3, ENAH, ASS1, PDP1, BMP4, CASP10, CAPG, NMU, CDK4, RNASET2, IL7R, PCSK1, GATA6, ADORA2B, CEACAM5, SERPINB9, COG2,
GSTP1, RFC2, TNFRSF21, METRN, GMPR, TSPAN6, PLCB1, CYTIP, PDZD8, TGIF1, CRYAB, LGALS3, MBIP, ANXA2, ADI1, NQO1, POLE3, SERINC5, RCN1, PSAT1, NAT1
